Set: Kdm1a KD mouse GSE25423 sample 3082
Species: Mus musculus
Database: Enrichr library Gene Perturbations from GEO
Study: GSE25423
Set type: genes differentially expressed after knockdown, knockout, mutation or overexpression of the named gene
Resource: http://www.ncbi.nlm.nih.gov/geo/

Up-regulated or higher (318):
1110038B12Rik, 2410006H16Rik, Abhd4, Actg1, Adm, AI607873, Ajuba, Akirin1, Aldoa, Antxr2, Anxa4, Apod, Arf6, Asns, Atf4, Atf5, Atp6ap2, Atp6v0c, Atp6v0d1, Atp6v0e, Atp6v1c1, Atp6v1f, Atp6v1g1, Aup1, B2m,
B4galt1, B4galt5, Bex3, Blvrb, Bst2, C1ra, C1rb, Cacybp, Capza2, Cbr3, Ccl2, Ccl5, Ccl7, Ccl8, Ccm2, Ccnd2, Cct2, Cd151, Cd274, Cd47, Cdc34, Cdk4, Cdkn1a, Cdkn2b, Cebpb,
Cers2, Cfl2, Chac1, Chaserr, Cited2, Cldn12, Clec2d, Clic4, Cmpk2, Cnbp, Cndp2, Cnn2, Coro1b, Cox5a, Creg1, Csprs, Cstb, Ctsd, Cxcl1, Cxcl10, Cxcl11, Cxcl5, Cyb5a, Cyb5r1, Daxx,
Dazap2, Ddit3, Degs1, Dhx15, Dpp7, Dstn, Dtx3l, Dusp1, Dynlt3, Eif1, Eif4a2, Eif4ebp1, Eif6, Emc6, Ephx1, Erdr1x, Erh, F3, Fam114a2, Fcf1, Flcn, Fnip2, Ftl1, Ftl2-ps, Gadd45a,
Gas5, Gbp10, Gbp2, Gbp6, Gbp7, Ghitm, Ghr, Glmp, Gm13363, Gm20559, Gm3150, Gm5805, Gm8615, Gm9706, Gng12, Gnl3, Gns, Golga7, Gpr137b, Gpx4, Grina, Grn, Gyg1, H2-D1, H2-K1,
H2-L, H2-M3, H2-Q6, H2-T22, H2-T23, Helz2, Herc6, Hexa, Hint1, Hmox1, Hspa9, Hspd1, Ier3, Ifi202b, Ifi203, Ifi205, Ifi211, Ifi35, Ifi47, Ifih1, Ifit1, Ifit1bl1, Ifit2, Ifit3, Ifitm2,
Ifitm3, Ifrd1, Igf2bp2, Igtp, Iigp1, Irf1, Irf7, Irgm1, Irgm2, Isca2, Isg15, Isg20, Bri3, Kdm3a, Lamp1, Lamp2, Lamtor5, Lgals3, Lgals3bp, Lgals8, Lgals9, LOC100503923, LOC100505088, Lonp1, Lrrc58,
Lrrc8a, Ly6a, Ly6c1, Ly6e, M6pr, Malat1, Maoa, Map2k1, Med10, Melk, Mgst1, Mitd1, Mlkl, Mndal, Mpeg1, Mrpl30, Mrpl32, Ms4a4d, Mx1, Mx2, Nmi, Naa20, Naf1, Nars1, Ndufa6,
Neat1, Nfe2l1, Nfkbia, Nupr1, Oas1a, Oas1b, Oas2, Ogfr, Oser1, Parp12, Parp14, Pcbp1, Pdlim2, Pfn1, Pgd, Phf11d, Pip4p1, Pisd-ps1, Plaat3, Plac8, Plgrkt, Plin2, Plscr2, Pno1, Pnp,
Pnp2, Ppp1ca, Ppp1cc, Pptc7, Prdx1, Prl2c2, Psma7, Psmb10, Psmb2, Psmb3, Psmb8, Psmb9, Psme1, Psme2, Ptges3, Rab5a, Ran, Rap1b, Rap2c, Rela, Rhoc, Rnf114, Rnh1, Rpia, Rpl22l1,
Rps27l, Rragc, Rras, Rsad2, Samhd1, Saraf, Sars1, Sat1, Scpep1, Serpinb6a, Serpinb9, Slc19a2, Slc25a22, Slc3a2, Slc40a1, Slc48a1, Slfn2, Slfn8, Smim15, Snhg1, Snhg12, Snhg6, Snhg8, Snrpb, Snrpb2,
Snx2, Xdh, Sqstm1, Sumf1, Sumo1, Syngr2, Taf9-ps, Tap2, Tapbp, Tbrg1, Tcea1, Tent5a, Tgif1, Tgtp1, Thbd, Timm10, Tlr3, Tmbim6, Tmem126a, Tmem140, Tmem184b, Tnfrsf12a, Tor1aip1, Tor3a, Tpi1,
Trim25, Trim30a, Trip6, Tspo, Txn1, Txnip, Ubc, Ube2e3, Usb1, Usp18, Vapa, Vat1, Vmp1, Wsb1, Ybx3, Zbp1, Zfas1, Znfx1

Down-regulated or lower (282):
Suclg1, Limd1, Hsp90ab1, Ppic, Fabp4, Hmgb1, Oat, Tmsb10, Pxdn, Nme1, H2ac23, H3f3b, Cpe, Asnsd1, Gas6, Ppib, Fkbp3, Tcf7l1, Fndc3b, Calr, Hadh, Mdh2, Ldhb, Mthfd2, Top2a,
Hmgb2, Cks1b, Mt2, Psat1, Basp1, Selenoh, Ccdc80, Kpna2, H1f2, Gm10709, Rpn1, Rhox5, Eid1, Fam114a1, Snu13, Spp1, Commd3, Rpa1, Cd248, Crtap, Fabp5, Galnt18, Vcp, Fam120a, Prkar2b,
Snrnp27, Colec12, Rps6-ps4, Serpinf1, Rps2, Acadm, Bicc1, Rpl15, Poglut2, Mylip, Rpl38, Maged2, Ndufb11, Papss1, Fkbp10, Rbbp7, Rpl18a, Arl3, Tuba1b, LOC100504949, Gcsh, Dek, Bgn, Col4a5, Rcn3,
Prdx3, Maged1, Svep1, Gpx7, Lig1, Glg1, Rpl7a, Ndufv3, Uqcrb, Dynlrb1, Mcm7, Nsun2, Smarca5, Nfix, Col6a1, Capza1, Ccna2, Sparcl1, Scd2, BC094435, Atp5f1a, Pigp, Marcks, Sec23a, GM19558,
Pcna, Prrx2, Thbs2, Id1, Dlk1, Atp1b1, Col1a2, AI256396, Nme2, Fbln2, Rps27rt, Tma7, Pdia4, Anp32a, Ppia, Fat1, Col4a1, Slc25a4, Pdia5, Rpl37a, H1f0, Septin9, Glrx3, Gng10, Eif4h,
Pmp22, Cks2, Golm1, Eci2, Timp1, Col5a2, Gm11847, Kdelr1, Acta2, Anapc5, Slc35e3, Shcbp1, Pla2g7, Eef1g, Thy1, S100a4, Sparc, LOC100503055, Rdx, Itm2c, Hmgn1, Fkbp7, Septin2, Tubb5, Aspn,
Pdcd4, Cox7a2, Erp29, Cfdp1, Rpl34, Mki67, Pbk, Pabir2, Pdgfrb, Cdh11, Cox4i1, Tm4sf1, Cxcl12, Col1a1, Mcm5, Pdgfc, Rpl6, Egr1, Dpysl2, Igfbp7, Gm10335, Nucleolin, Cfap36, Atp5pd, Sh3bgrl,
Ssr3, Rpl10, Stmn1, Ufsp2, Ptma, Dap, Ldha, Id3, Gm2710, Hmgn2-ps1, Anxa2, Hmgb1l, Myl6, Ahcy, Gm4076, Vkorc1, Ccnd1, Mgp, Sub1, Rps5, Txndc5, Impdh2, Sh3pxd2a, Yeats4, Tk1,
Eef1a1, Col6a3, Gpx1, Cd9, Aqp1, Lxn, Col6a2, Cdk1, Mad2l1, Socs5, Gm8225, Ciao2a, Fstl1, Tspan3, Tfdp1, Snx17, Cox6a1, Cst3, Rpn2, Tuba1a, Myh10, Nrep, Nup107, Cdc20, Aimp1,
H2az1, Rbm3, Postn, P4hb, Mcm4, Cav1, Mmp2, Cox6b1, Tsen34, Acat2, Vdac2, Fn1, Atp5mf, Hnrnpu, Odc1, Emp3, Bhlhb9, Pros1, Myl12b, Uba52, Rpl3, Gas1, Rrm2, Ube2c, Ap3s1,
Calm2, Cd81, Tsc22d1, Slc25a5, Fnta, Cyp26b1, Srp14, Eva1b, Spcs3, 1810009A15Rik, GM3601, Sertad4, Col4a2, Sned1, Gm5526, Cbx3, Pabpc1, Col3a1, Nono, Pkd2, Calu, Ltbp2, Hsp90b1, Snai2, Oaz1-ps,
Tpst1, Abcg2, Kdm1a, Sesn3, Rpl27a, Birc5, Anp32b
